FOXO3
Homo sapiens, Harmonizome dataset LINCS L1000 CMAP CRISPR Knockout Consensus Signatures

forkhead box O3. This gene belongs to the forkhead family of transcription factors which are characterized by a distinct forkhead domain. This gene likely functions as a trigger for apoptosis through expression of genes necessary for cell death. Translocation of this gene with the MLL gene is associated with secondary acute leukemia. Alternatively spliced transcript variants encoding the same protein have been observed. [provided by RefSeq, Jul 2008] (NCBI Entrez Gene Database, 2309)

Link: https://ncbi.nlm.nih.gov/gene/2309
Set type: gene perturbation
Association: gene-gene associations by differential expression of gene A following perturbation of gene B
Measurement: gene expression by L1000 assay

Increased expression (250):
RPS4Y1, KLK11, DEFB1, KLK10, SCNN1A, KDM5D, KLK6, KLK8, MAL, CCN2, EIF1AY, IFI27, PDZK1IP1, TNNT1, EEF1D, HSPA1A, TMPRSS4, LAMP5, TMC5, IMPA2, TUBB2A, ASS1, SERPINB9, NVL, CEACAM5,
LGALS13, ANOS1, PUF60, H2BC5, TSPAN8, KRT1, EXPH5, NNMT, C7, H2AC6, RCAN1, CCP110, KLK7, KCTD12, ZNF185, LCN2, GPX1, SMCO4, POLE2, FXYD2, SLC1A1, NMU, PTGDS, VNN1, GRB7,
SLC3A1, IGF2BP3, TFAP2C, WT1, IFI44, ARHGEF10, ENPP2, SPINK5, LAMP3, TM9SF3, RNH1, DDX3Y, MIPEP, ELF3, XK, EGR3, XPO7, PALMD, GMDS, ECI2, CHST15, KLK5, KLK13, VDAC1, MYCL,
RHCG, JADE3, MZB1, H2BC12, NAV3, FOLR1, PODXL, CMAHP, OTULINL, KLF10, JPT1, KRT2, RBM3, BICC1, CWH43, RPIA, SLC4A1, EVI2A, BBOX1, CYP2B6, SLC44A4, CYCS, RAB40B, TMPO, SNCA,
AQP9, GMPR, FMO1, ALDH3B1, UBE2S, SRPX, NOD2, CXCL2, PSMB8, CD93, TNFSF10, IFITM2, MSMB, SLC1A5, BIRC3, SLURP1, GALNT6, KLK12, TSPAN1, TJP2, YBX3, PLCG2, AQP3, DAB2, CLIC5,
CA2, PAPSS2, RAB11FIP1, CLDN10, MT2A, PLEKHF2, IL15, SULT1C2, DSG1, BCCIP, COL6A3, MB, MRPL13, MUC5B, OSBPL3, CAPG, SPON1, CSTF2T, AOC1, FGFR1, S100A7, S100A14, CA12, IFI16, DDX10,
TYRP1, LGALS3, TPM2, RXYLT1, ARHGAP29, C6, LY86, LAMA2, LMNB1, AATF, CYP4B1, LORICRIN, SKAP1, MRPS2, SORL1, SLC16A5, KDELR3, NAP1L1, TXN, PTPN3, TBC1D8, RIOK3, HTATIP2, CSRP2, DEGS1,
FAR2, MSLN, NANS, TPPP3, MX1, SERPINB6, KAT7, ZNF217, MAOB, IL10RB, ATP11B, CUEDC2, GOT1, PRPS2, RELN, AOX1, DUSP2, HCLS1, GLCE, HSD11B2, NR3C1, PROM1, LY75, CFTR, CALML5,
SET, PSMD3, ACOT7, ARL4A, P3H2, HSDL2, RAPGEF5, RGS1, NKX2-1, SASH3, SOSTDC1, ATP10B, CYB561, CRELD2, SELL, DNAJB1, IER2, PLCL1, EHHADH, ADIRF, HSPA8, LIG1, SLC34A2, SELENOW, AHNAK,
HAL, ATP6V0A4, NR2F1, CH25H, FGFR4, TMEM131L, TCN1, F2RL1, KLF6, MT1E, EPS8L1, SRD5A1, SERPINB4, LGALS1, PCTP, RPA3, UQCRC2, CLDN8, P2RX5, CSTA, PITX3, RRAS2, SRGN, MALL, NEBL

Decreased expression (250):
XIC, PLOD2, BEX1, CADM1, LMO3, COL4A5, GNA11, SLC5A6, PDE8B, SDC3, GRIA2, GNAS, TIMP3, CCDC92, GOLGA8A, ACKR3, ATP6V0E2, CLC, ACTN1, MGP, TMEM158, TBX3, DLX5, SPRED2, SORBS2,
CCL2, MMP12, CPE, NKX2-2, DYNLL1, NTRK2, OBSL1, HEBP2, TENT5A, STC2, PRAME, SDC2, MAP7, EPHA4, GPNMB, NDFIP1, ARPP19, ITGA7, DHRS2, TNC, COL15A1, S100B, RAB31, UCHL1, PHACTR2,
NPY1R, AKR1C2, PDLIM7, IRS1, SMARCC2, AKR1C1, EPHX1, PRKAR2B, NMB, REG3A, NIBAN1, IGFBP5, GLUL, PBX1, LGR5, G6PD, REV3L, CD74, TMEM106B, CCND2, TRIB2, MAOA, DYNC1I1, CXCL11, SV2A,
FLNA, GSTM3, TPD52L1, PEBP1, CEBPB, HSPB7, CYP1B1, MFAP5, CALD1, TRIM2, TGFBI, IGSF1, MFGE8, LUM, DTNA, SORBS1, TSPAN4, AKR1C3, PDPK1, FSTL3, MINK1, ZBTB38, PLTP, OLFM4, CBX6,
NRIP1, PALLD, ME2, KCNB1, CIDEC, SLC24A3, RPS27L, BRD4, CXCL10, GSN, KYNU, TXNDC9, KLF9, FADS1, EIF5B, PPP1R1A, GLA, APBA2, JAKMIP2, AGL, MAP1B, SMARCA1, CBS, BEX4, ZNF91,
PMP22, LRP4, SCARB2, PERP, MRPL57, BTF3P11, DEFA5, ABAT, CXCL9, NME4, UGDH, DDR2, MSX1, NFIC, CEP15, ASPH, HDGFL3, JAG1, RGL2, TSPYL4, FHL1, CNN1, HGSNAT, TNFAIP6, SLC39A14,
PEG3, ABCC10, REEP5, PMEPA1, CCL8, FABP4, SCRG1, RNF128, SELENOP, SCAND1, RNF24, AHDC1, SYT11, MAGEF1, ASAH1, STARD13, TIMP4, DNM1L, GALNT2, BASP1, FTH1, FNDC3B, SLC39A6, SH3BGRL, LRRN3,
KRT81, TCAF1, CSRP3, APOA1, SALL1, APOC3, PLAT, ENAH, LMBRD1, S100A8, NDN, ITGAV, ARMCX3, KRT17, ZNF512B, MXRA5, CA8, RAMP1, MYO1B, FEZ1, NOVA1, NTM, HSD17B2, PCDH9, GABRB1,
ESR1, VSIG4, THBS4, FASN, MAST4, SERINC1, TRAF3IP2, MAFB, LYZ, NCAM1, PAX6, ATP1A2, PARP2, CST3, MMP8, ZFHX3, PIGG, KRT13, TLE5, DUOX2, LRRFIP1, CD40, ITM2A, KCNJ16, FGL2,
SLC22A17, ECE1, CAMK2B, KCNN3, NCKAP1, PHLDA3, TAC1, LRIG1, CCN3, SFRP1, TG, HDDC2, ANKRD10, SEC62, RAB32, KHNYN, NBPF10, GRK5, CLSTN2, ACTG2, THPO, GTF2H5, CLIP3, HHEX, CXCL13
